Organism: Homo sapiens
Source: Harmonizome dataset Tahoe Therapeutics Tahoe 100M Perturbation Atlas
Set type: drug perturbation
Association: gene-drug perturbation associations by differential expression of gene following drug perturbation
Measurement: gene expression by RNA-seq

Increased expression (100):
- NDRG1 (N-myc downstream regulated 1)
- PDE10A (phosphodiesterase 10A)
- STC1 (stanniocalcin 1)
- LUC7L3 (LUC7 like 3 pre-mRNA splicing factor)
- HNRNPA2B1 (heterogeneous nuclear ribonucleoprotein A2/B1)
- TIMP3 (TIMP metallopeptidase inhibitor 3)
- RORA (RAR related orphan receptor A)
- TRIO (trio Rho guanine nucleotide exchange factor)
- HSP90AB1 (heat shock protein 90 alpha family class B member 1)
- HNRNPU (heterogeneous nuclear ribonucleoprotein U)
- NOP58 (NOP58 ribonucleoprotein)
- ANKRD12 (ankyrin repeat domain 12)
- ZNF292 (zinc finger protein 292)
- DLG1 (discs large MAGUK scaffold protein 1)
- PDIA3 (protein disulfide isomerase family A member 3)
- MCL1 (MCL1 apoptosis regulator, BCL2 family member)
- PSD3 (pleckstrin and Sec7 domain containing 3)
- ENO1 (enolase 1)
- HSP90AA1 (heat shock protein 90 alpha family class A member 1)
- HSPD1 (heat shock protein family D (Hsp60) member 1)
- SRGAP1 (SLIT-ROBO Rho GTPase activating protein 1)
- CRIM1 (cysteine rich transmembrane BMP regulator 1)
- RPL19 (ribosomal protein L19)
- IMMP2L (inner mitochondrial membrane peptidase subunit 2)
- EFNA5 (ephrin A5)
- MYH9 (myosin heavy chain 9)
- RPS12 (ribosomal protein S12)
- RACK1 (receptor for activated C kinase 1)
- PUM1 (pumilio RNA binding family member 1)
- KTN1 (kinectin 1)
- RPS8 (ribosomal protein S8)
- P3H2 (prolyl 3-hydroxylase 2)
- FBXW7 (F-box and WD repeat domain containing 7)
- MKLN1 (muskelin 1)
- WAC (WW domain containing adaptor with coiled-coil)
- RNF145 (ring finger protein 145)
- BHLHE40 (basic helix-loop-helix family member e40)
- PDE8A (phosphodiesterase 8A)
- DGKD (diacylglycerol kinase delta)
- ATP2C1 (ATPase secretory pathway Ca2+ transporting 1)
- MYOF (myoferlin)
- TAF1D (TATA-box binding protein associated factor, RNA polymerase I subunit D)
- SEC61G (SEC61 translocon subunit gamma)
- GARS1 (glycyl-tRNA synthetase 1)
- MED13L (mediator complex subunit 13L)
- RPL23 (ribosomal protein L23)
- PTK2 (protein tyrosine kinase 2)
- VMP1 (vacuole membrane protein 1)
- HOOK2 (hook microtubule tethering protein 2)
- HDLBP (high density lipoprotein binding protein)
- APLP2 (amyloid beta precursor like protein 2)
- TPR (translocated promoter region, nuclear basket protein)
- ANXA2 (annexin A2)
- PUM2 (pumilio RNA binding family member 2)
- NALF1 (NALCN channel auxiliary factor 1)
- RPL26 (ribosomal protein L26)
- RPL31 (ribosomal protein L31)
- PRRC2C (proline rich coiled-coil 2C)
- MT2A (metallothionein 2A)
- GPC6 (glypican 6)
- NCOR1 (nuclear receptor corepressor 1)
- GNAS (GNAS complex locus)
- NSMCE2 (NSE2 SUMO ligase component of SMC5/6 complex)
- KMT2C (lysine methyltransferase 2C)
- HELZ (helicase with zinc finger)
- PARD3 (par-3 family cell polarity regulator)
- PLOD2 (procollagen-lysine,2-oxoglutarate 5-dioxygenase 2)
- HERC4 (HECT and RLD domain containing E3 ubiquitin protein ligase 4)
- RPL15 (ribosomal protein L15)
- ALCAM (activated leukocyte cell adhesion molecule)
- DST (dystonin)
- AKAP12 (A-kinase anchoring protein 12)
- ANKRD17 (ankyrin repeat domain 17)
- LIMCH1 (LIM and calponin homology domains 1)
- JAK1 (Janus kinase 1)
- FLNB (filamin B)
- RPL17-C18orf32 (RPL17-C18orf32 readthrough)
- RPS29 (ribosomal protein S29)
- MARCHF6 (membrane associated ring-CH-type finger 6)
- UBR5 (ubiquitin protein ligase E3 component n-recognin 5)
- KDM3A (lysine demethylase 3A)
- GRB10 (growth factor receptor bound protein 10)
- GMDS (GDP-mannose 4,6-dehydratase)
- PDE4D (phosphodiesterase 4D)
- IRF2BP2 (interferon regulatory factor 2 binding protein 2)
- RSRC2 (arginine and serine rich coiled-coil 2)
- TAS2R14 (taste 2 receptor member 14)
- NRG1 (neuregulin 1)
- PTPRM (protein tyrosine phosphatase receptor type M)
- ITGB1 (integrin subunit beta 1)
- NAMPT (nicotinamide phosphoribosyltransferase)
- RPL5 (ribosomal protein L5)
- TRA2A (transformer 2 alpha homolog)
- MBNL2 (muscleblind like splicing regulator 2)
- DSCAM (DS cell adhesion molecule)
- WWOX (WW domain containing oxidoreductase)
- KDM5B (lysine demethylase 5B)
- PTPN12 (protein tyrosine phosphatase non-receptor type 12)
- MATR3 (matrin 3)
- COL6A3 (collagen type VI alpha 3 chain)

Decreased expression (100):
- ROBO2 (roundabout guidance receptor 2)
- FN1 (fibronectin 1)
- GAPDH (glyceraldehyde-3-phosphate dehydrogenase)
- PABPC1 (poly(A) binding protein cytoplasmic 1)
- LMO7 (LIM domain 7)
- ASPH (aspartate beta-hydroxylase)
- RPL35A (ribosomal protein L35a)
- NAV2 (neuron navigator 2)
- ZBTB20 (zinc finger and BTB domain containing 20)
- PTGS2 (prostaglandin-endoperoxide synthase 2)
- NFAT5 (nuclear factor of activated T cells 5)
- HNRNPC (heterogeneous nuclear ribonucleoprotein C)
- IGF2BP2 (insulin like growth factor 2 mRNA binding protein 2)
- P4HA1 (prolyl 4-hydroxylase subunit alpha 1)
- TNS3 (tensin 3)
- PDLIM5 (PDZ and LIM domain 5)
- EXT1 (exostosin glycosyltransferase 1)
- SEC31A (SEC31 homolog A, COPII component)
- GBE1 (1,4-alpha-glucan branching enzyme 1)
- GCC2 (GRIP and coiled-coil domain containing 2)
- SEMA3A (semaphorin 3A)
- HMGA2 (high mobility group AT-hook 2)
- MBD5 (methyl-CpG binding domain protein 5)
- MAML2 (mastermind like transcriptional coactivator 2)
- TBC1D8 (TBC1 domain family member 8)
- INTS6 (integrator complex subunit 6)
- PRKCA (protein kinase C alpha)
- RPS6 (ribosomal protein S6)
- DCBLD2 (discoidin, CUB and LCCL domain containing 2)
- CDH13 (cadherin 13)
- VIM (vimentin)
- HSPA5 (heat shock protein family A (Hsp70) member 5)
- CNOT2 (CCR4-NOT transcription complex subunit 2)
- TMSB10 (thymosin beta 10)
- MED13 (mediator complex subunit 13)
- GRAMD1B (GRAM domain containing 1B)
- NPAS2 (neuronal PAS domain protein 2)
- PTPRN2 (protein tyrosine phosphatase receptor type N2)
- KDM2A (lysine demethylase 2A)
- NKD1 (NKD inhibitor of Wnt signaling pathway 1)
- FAM13A (family with sequence similarity 13 member A)
- RPL37A (ribosomal protein L37a)
- EZR (ezrin)
- SND1 (staphylococcal nuclease and tudor domain containing 1)
- WSB1 (WD repeat and SOCS box containing 1)
- TPM4 (tropomyosin 4)
- LRBA (LPS responsive beige-like anchor protein)
- ACTG1 (actin gamma 1)
- FMNL2 (formin like 2)
- GPBP1 (GC-rich promoter binding protein 1)
- EEF2 (eukaryotic translation elongation factor 2)
- SPAG9 (sperm associated antigen 9)
- VCL (vinculin)
- GNPDA1 (glucosamine-6-phosphate deaminase 1)
- TCF7L2 (transcription factor 7 like 2)
- RAD51B (RAD51 paralog B)
- ROBO1 (roundabout guidance receptor 1)
- ARID1B (AT-rich interaction domain 1B)
- USP34 (ubiquitin specific peptidase 34)
- ERO1A (endoplasmic reticulum oxidoreductase 1 alpha)
- P4HB (prolyl 4-hydroxylase subunit beta)
- CANX (calnexin)
- CDKAL1 (CDKAL1 threonylcarbamoyladenosine tRNA methylthiotransferase)
- CTNNB1 (catenin beta 1)
- BAZ2B (bromodomain adjacent to zinc finger domain 2B)
- GOLGA4 (golgin A4)
- FTH1 (ferritin heavy chain 1)
- ZMYND8 (zinc finger MYND-type containing 8)
- CTNNA1 (catenin alpha 1)
- SETD5 (SET domain containing 5)
- FNDC3A (fibronectin type III domain containing 3A)
- BABAM2 (BRISC and BRCA1 A complex member 2)
- PICALM (phosphatidylinositol binding clathrin assembly protein)
- AKAP13 (A-kinase anchoring protein 13)
- MMAB (metabolism of cobalamin associated B)
- PKM (pyruvate kinase M1/2)
- ZSWIM6 (zinc finger SWIM-type containing 6)
- AKT3 (AKT serine/threonine kinase 3)
- MYCBP2 (MYC binding protein 2)
- SMAD3 (SMAD family member 3)
- NUFIP2 (nuclear FMR1 interacting protein 2)
- RUNX1 (RUNX family transcription factor 1)
- GNB1 (G protein subunit beta 1)
- B2M (beta-2-microglobulin)
- SGIP1 (SH3GL interacting endocytic adaptor 1)
- NIPBL (NIPBL cohesin loading factor)
- RBPJ (recombination signal binding protein for immunoglobulin kappa J region)
- BIRC6 (baculoviral IAP repeat containing 6)
- OGA (O-GlcNAcase)
- PGK1 (phosphoglycerate kinase 1)
- ACBD3 (acyl-CoA binding domain containing 3)
- RPS3 (ribosomal protein S3)
- ARIH1 (ariadne RBR E3 ubiquitin protein ligase 1)
- CCNI (cyclin I)
- MAML3 (mastermind like transcriptional coactivator 3)
- TPT1 (tumor protein, translationally-controlled 1)
- LRRFIP1 (LRR binding FLII interacting protein 1)
- AFF4 (ALF transcription elongation factor 4)
- JMJD1C (jumonji domain containing 1C)
- HSP90B1 (heat shock protein 90 beta family member 1)

Gene set: Ligustrazine_NCI-H596
Ligustrazine perturbation in NCI-H596 cell line (Tahoe Therapeutics)
